Organism: Mus musculus
Source: LncRNA2Target, expression changes after lncRNA knockdown or overexpression

Genes that go up (96):
- Spag4 (sperm associated antigen 4)
- Fn3k (fructosamine 3 kinase)
- Mrpl15 (mitochondrial ribosomal protein L15)
- Eno2 (enolase 2, gamma neuronal)
- Rgs11 (regulator of G-protein signaling 11)
- Ebag9 (estrogen receptor-binding fragment-associated gene 9)
- Gm19913
- Rassf6 (Ras association (RalGDS/AF-6) domain family member 6)
- Espn (espin)
- Mrtfb (myocardin related transcription factor B)
- Plekho2 (pleckstrin homology domain containing O2)
- Tagln (transgelin)
- Zgpat (zinc finger, CCCH-type with G patch domain)
- Insig2 (insulin induced gene 2)
- Rnf32 (ring finger protein 32)
- Krt14 (keratin 14)
- Mepe (matrix extracellular phosphoglycoprotein with ASARM motif (bone))
- Dmrt3 (doublesex and mab-3 related transcription factor 3)
- 6820402A03Rik (RIKEN cDNA 6820402A03 gene)
- Rundc3a (RUN domain containing 3A)
- Lag3 (lymphocyte-activation gene 3)
- Sertm1 (serine rich and transmembrane domain containing 1)
- Fbxo25 (F-box protein 25)
- Cda (cytidine deaminase)
- Sun1 (Sad1 and UNC84 domain containing 1)
- Tas2r130 (taste receptor, type 2, member 130)
- Cbfa2t3 (CBFA2/RUNX1 translocation partner 3)
- Lyzl4 (lysozyme-like 4)
- Vamp8 (vesicle-associated membrane protein 8)
- Asprv1 (aspartic peptidase, retroviral-like 1)
- Ftmt (ferritin mitochondrial)
- Cog4 (component of oligomeric golgi complex 4)
- Fbp1 (fructose bisphosphatase 1)
- Gdf15 (growth differentiation factor 15)
- Slc46a2 (solute carrier family 46, member 2)
- Ift80 (intraflagellar transport 80)
- Trem1 (triggering receptor expressed on myeloid cells 1)
- Galnt16 (polypeptide N-acetylgalactosaminyltransferase 16)
- Dmrtc2 (doublesex and mab-3 related transcription factor like family C2)
- Igfbp1 (insulin-like growth factor binding protein 1)
- Or6k4 (olfactory receptor family 6 subfamily K member 4)
- Ca12 (carbonic anhydrase 12)
- Tnni1 (troponin I, skeletal, slow 1)
- Ncmap (noncompact myelin associated protein)
- Akap6 (A kinase anchor protein 6)
- Cnn1 (calponin 1)
- C920008N22Rik (RIKEN cDNA C920008N22 gene)
- Zmynd10 (zinc finger, MYND domain containing 10)
- Dbpht2 (DNA binding protein with his-thr domain)
- 1700022E09Rik (RIKEN cDNA 1700022E09 gene)
- Dennd6b (DENN domain containing 6B)
- Abca12 (ATP-binding cassette, sub-family A member 12)
- Vmn1r67 (vomeronasal 1 receptor 67)
- Sult2a7 (sulfotransferase family 2A, dehydroepiandrosterone (DHEA)-preferring, member 7)
- Dop1a (DOP1 leucine zipper like protein A)
- Clcn3 (chloride channel, voltage-sensitive 3)
- Samd12 (sterile alpha motif domain containing 12)
- Cpne7 (copine VII)
- Lrrc31 (leucine rich repeat containing 31)
- Bri3 (brain protein I3)
- Prss29 (serine protease 29)
- Fgf11 (fibroblast growth factor 11)
- 2310057M21Rik (RIKEN cDNA 2310057M21 gene)
- BC034090 (cDNA sequence BC034090)
- Efna1 (ephrin A1)
- Grin2b (glutamate receptor, ionotropic, NMDA2B (epsilon 2))
- Klra12 (killer cell lectin-like receptor subfamily A, member 12)
- 5330421C15Rik (RIKEN cDNA 5330421C15 gene)
- Ropn1l (ropporin 1-like)
- Masp2 (MBL associated serine protease 2)
- Slc25a33 (solute carrier family 25, member 33)
- 4921517D22Rik (RIKEN cDNA 4921517D22 gene)
- Creb5 (cAMP responsive element binding protein 5)
- Plch2 (phospholipase C, eta 2)
- Tmem263 (transmembrane protein 263)
- Sox2ot (SOX2 overlapping transcript (non-protein coding))
- Rrm2b (ribonucleotide reductase M2 B (TP53 inducible))
- Kif26a (kinesin family member 26A)
- Fgg (fibrinogen gamma chain)
- Zfp54 (zinc finger protein 54)
- Drc3 (dynein regulatory complex subunit 3)
- Doc2g (double C2, gamma)
- Hivep1 (human immunodeficiency virus type I enhancer binding protein 1)
- Slc43a1 (solute carrier family 43, member 1)
- Hspa1b (heat shock protein family A (Hsp70) member 1B)
- Lmod1 (leiomodin 1 (smooth muscle))
- Cd200r3 (CD200 receptor 3)
- Sh2d1a (SH2 domain containing 1A)
- B130040O20Rik (RIKEN cDNA B130040O20 gene)
- Msx3 (msh homeobox 3)
- Hspa1a (heat shock protein family A (Hsp70) member 1A)
- Sort1 (sortilin 1)
- Sall2 (spalt like transcription factor 2)
- 1700125G22Rik (RIKEN cDNA 1700125G22 gene)
- Foxa3 (forkhead box A3)
- F830010H11Rik (RIKEN cDNA F830010H11 gene)

Genes that go down (90):
- Aco1 (aconitase 1)
- Ahsg (alpha-2-HS-glycoprotein)
- Ankrd17 (ankyrin repeat domain 17)
- Antxr1 (anthrax toxin receptor 1)
- Arl6ip6 (ADP-ribosylation factor-like 6 interacting protein 6)
- Armh3 (armadillo-like helical domain containing 3)
- Borcs8 (BLOC-1 related complex subunit 8)
- Ccdc22 (coiled-coil domain containing 22)
- Ccm2 (cerebral cavernous malformation 2)
- Ccnyl1 (cyclin Y-like 1)
- Cd2bp2 (CD2 cytoplasmic tail binding protein 2)
- Cdadc1 (cytidine and dCMP deaminase domain containing 1)
- Cenpo (centromere protein O)
- Coa7 (cytochrome c oxidase assembly factor 7)
- Cpped1 (calcineurin-like phosphoesterase domain containing 1)
- Crybg1 (crystallin beta-gamma domain containing 1)
- Cyb5rl (cytochrome b5 reductase-like)
- Dnajc30 (DnaJ heat shock protein family (Hsp40) member C30)
- Dpy30 (dpy-30, histone methyltransferase complex regulatory subunit)
- Efemp1 (epidermal growth factor-containing fibulin-like extracellular matrix protein 1)
- Ehd2 (EH-domain containing 2)
- Eif2ak2 (eukaryotic translation initiation factor 2-alpha kinase 2)
- Eif2s1 (eukaryotic translation initiation factor 2, subunit 1 alpha)
- Eif4ebp3 (eukaryotic translation initiation factor 4E binding protein 3)
- Elp5 (elongator acetyltransferase complex subunit 5)
- Enox1 (ecto-NOX disulfide-thiol exchanger 1)
- Exosc4 (exosome component 4)
- Exosc9 (exosome component 9)
- Far1 (fatty acyl CoA reductase 1)
- Ganab (alpha glucosidase 2 alpha neutral subunit)
- Gas2l1 (growth arrest-specific 2 like 1)
- Gbx2 (gastrulation brain homeobox 2)
- Gfm1 (G elongation factor, mitochondrial 1)
- Gli3 (GLI-Kruppel family member GLI3)
- Gosr1 (golgi SNAP receptor complex member 1)
- Gpn2 (GPN-loop GTPase 2)
- Gypc (glycophorin C)
- Hadhb (hydroxyacyl-CoA dehydrogenase trifunctional multienzyme complex subunit beta)
- Hectd1 (HECT domain E3 ubiquitin protein ligase 1)
- Hnrnpd (heterogeneous nuclear ribonucleoprotein D)
- Hras (Hras proto-oncogene, GTPase)
- Inhba (inhibin beta-A)
- Isg15 (ISG15 ubiquitin-like modifier)
- Itga8 (integrin alpha 8)
- Jcad (junctional cadherin 5 associated)
- Klhdc4 (kelch domain containing 4)
- Klhl20 (kelch-like 20)
- Marcks (myristoylated alanine rich protein kinase C substrate)
- Masp1 (MBL associated serine protease 1)
- Mknk2 (MAP kinase-interacting serine/threonine kinase 2)
- Nefl (neurofilament, light polypeptide)
- Ngfr (nerve growth factor receptor (TNFR superfamily, member 16))
- Nmi (N-myc (and STAT) interactor)
- Nrgn (neurogranin)
- Otud3 (OTU domain containing 3)
- Pkdcc (protein kinase domain containing, cytoplasmic)
- Pla2g4a (phospholipase A2, group IVA (cytosolic, calcium-dependent))
- Plscr3 (phospholipid scramblase 3)
- Ppm1l (protein phosphatase 1 (formerly 2C)-like)
- Prpf19 (pre-mRNA processing factor 19)
- Psmd2 (proteasome (prosome, macropain) 26S subunit, non-ATPase, 2)
- Ptpn11 (protein tyrosine phosphatase, non-receptor type 11)
- Rasa1 (RAS p21 protein activator 1)
- Rhno1 (RAD9-HUS1-RAD1 interacting nuclear orphan 1)
- Sart1 (squamous cell carcinoma antigen recognized by T cells 1)
- Sass6 (SAS-6 centriolar assembly protein)
- Scfd2 (Sec1 family domain containing 2)
- Sec22b (SEC22 homolog B, vesicle trafficking protein)
- Slc30a4 (solute carrier family 30 (zinc transporter), member 4)
- Slc35b1 (solute carrier family 35, member B1)
- Slc48a1 (solute carrier family 48 (heme transporter), member 1)
- Stk4 (serine/threonine kinase 4)
- Supt4b (SPT4B, DSIF elongation factor subunit)
- Svbp (small vasohibin binding protein)
- Tab3 (TGF-beta activated kinase 1/MAP3K7 binding protein 3)
- Tex10 (testis expressed gene 10)
- Thbs2 (thrombospondin 2)
- Tmem127 (transmembrane protein 127)
- Tmem219 (transmembrane protein 219)
- Twist2 (twist basic helix-loop-helix transcription factor 2)
- Ube4a (ubiquitination factor E4A)
- Ugt1a6b (UDP glucuronosyltransferase 1 family, polypeptide A6B)
- Urb1 (URB1 ribosome biogenesis 1 homolog (S. cerevisiae))
- Usp4 (ubiquitin specific peptidase 4)
- Usp8 (ubiquitin specific peptidase 8)
- Wdr13 (WD repeat domain 13)
- Zdhhc8 (zinc finger, DHHC domain containing 8)
- Zfp286 (zinc finger protein 286)
- Zfp407 (zinc finger protein 407)
- Zpr1 (ZPR1 zinc finger)

Experiment: linc1633 experiment 182
